# BRD-K52123365

Organism: Homo sapiens
Source: Harmonizome dataset LINCS L1000 CMAP Chemical Perturbation Consensus Signatures
Set type: small molecule perturbation
Association: gene-small molecule associations by differential expression of gene following small molecule perturbation
Measurement: gene expression by L1000 assay

Increased expression (225):
METTL25B, GSTZ1, MED1, DNMT1, NUCKS1, L3MBTL1, ZNF14, TMEM255A, SP100, ANGPT2, BBS4, ERH, PIGB, CGREF1, GATA4, ZNF334, TIA1, DUSP4, RRAS2, SLC16A10, PLEKHS1, PLP2, ZNF432, IGFBP3, FXYD2,
IFI16, LAMA4, TRAF4, EFNA4, CLGN, BZW1, CLK2, CTLA4, RARRES1, PMCH, ZFP37, IFNAR2, ARL6IP5, DTX2, PEX11A, UBA3, RHBG, MGST2, BCL6, CSF2RA, ZNF146, FCER2, NUDT11, BHLHE41, DHX40,
FCF1, ARNT2, CLUHP3, MMP14, MEG3, SNX13, DOCK10, EXT1, STX4, GCNT3, ZNF112, PNMT, TTLL3, CD44, ZNF177, CA9, CNTRL, CLEC2D, ZNF23, RTEL1, ZSCAN31, YIPF6, PTPRF, ZNF248, DSG2,
EGR2, TRAPPC13, SUMO4, ZNF426, PLA1A, EFNA3, ZNF133, TMED10, RPGRIP1L, CYP3A5, ACTL6A, DOCK4, GRAMD2B, ZFP30, IL10RB, ETS2, SYPL1, NBEA, KRI1, ITPR2, MCM3AP-AS1, NRG2, ZNF226, TYK2, NDUFA5,
ARMC7, CHTOP, MFN1, SORCS3, RHBDF2, AP1G2, ZKSCAN7, AHCYL1, RALGDS, NR4A2, ATP10D, TMEM135, SC5D, CEMIP, SDK2, NIT1, CCR7, CMTM6, SELL, BICD1, LPXN, TNFSF14, ZNF557, HTR1E, MICALL2,
EGLN3, NFIC, ZNF280D, MORC4, PCDHGB6, MTMR11, HAPLN1, SFMBT1, FRMD4A, SYNJ2BP, POPDC3, ARSJ, NME6, MAB21L2, EIF2B5, PRKAG2, ZNF180, CCL27, CEP15, NIPSNAP2, TMED1, BICDL1, ANKRD6, TCIRG1, TRPC1,
PCNX4, NUPR1, CATSPERB, RRM1, INVS, TINF2, C1RL, PHKA1, APH1A, PROCR, CORO2A, FPGT, UBXN4, ZNF107, ETV5, ZNF205, MCCC1, BCL9, NETO2, BIRC3, DLGAP5, ST8SIA1, CALCRL, GABBR1, CCZ1B,
ANKH, UNC5C, APOBEC3G, HLCS, SH3BGRL, SFRP5, TMC5, TNFRSF9, TUSC3, CDKL3, MATCAP2, MTF2, LAT2, TUBA1A, ZNF277, F5, HDHD3, ABCC3, LRFN3, LEPROT, NECAP2, NLRP3, XPO1, CSNK1D, TCHH,
IDH1, CR2, ZNF266, SMAD9, ALDH3B2, RBCK1, PGAP4, RNH1, PHEX, SIRPA, GRIA1, CCNO, LRRC49, IFT140, RHOT1, SSPN, INHBB, FZD6, GTF2H4, GABRE, ACTR1B, KATNBL1, PGGHG, PSMB8, CD55

Decreased expression (297):
ADGRA3, GBA3, CIT, HOXA5, HOXA4, KCMF1, TRIM37, NINJ2, SETD3, SLC66A2, XPNPEP2, MSRA, AJAP1, ETNK2, IL5RA, CABYR, HOXA2, ACTN3, DDN, FBXO7, PIAS2, PRKCQ, DNASE1L3, CPAP, TAL1,
FBLN5, IRF2BP1, KIR2DS4, IL18R1, RIPK1, NAT8B, NOCT, NPHS2, SLC22A11, HOXA1, GLYAT, KLK12, PLEKHO2, ATP2A3, APOM, HNRNPAB, SPCS3, CEP55, PACC1, YTHDF1, LETM1, MBNL3, UBAC1, CISD1, KCNQ2,
NEUROD2, SLC5A2, SSUH2, HTT, VCAM1, URB2, PIP4K2A, LIM2, PPP2R5D, SLC6A13, KCNAB3, PARN, PLA2G2E, LGMN, NPR3, PGLYRP1, TRHDE, GFI1B, SLC24A3, SRPRA, HMCES, PAH, ANKRD40, TLL2, REN,
MMP8, GOT2, BHMT2, ANKHD1, BRSK2, UBB, GPR176, ARPC5L, MED13L, OLFML3, CNGA1, SCN4A, SIK2, GRN, P2RY13, SLC17A1, CDKL2, PTH1R, SEM1, AHSG, DGCR5, CHEK2, CAMSAP1, BMP8B, CYP4A11,
CHN2, AMPD1, GTF3C4, NOP14, CYP2C9, HSPB6, SLC13A1, HAAO, UBE4B, PLA2G10, FCGRT, GDPD5, GLRX5, ART4, CHD7, ZNF154, BPI, PRG2, GMPS, MYL9, FBXW11, VCL, DEFA4, SERPIND1, MYBPC2,
SPANXD, SLC25A14, RAP2B, TPD52L2, GLRX2, CTSV, AVEN, NECAB2, RCVRN, CSF3, ANXA3, POU5F1B, EGOT, PRPH2, KLF1, P2RY14, ALB, BAG5, NDUFA3, TTC27, CHML, SLC7A2, SYN3, RAB1B, RPS6KA2,
ABCA2, EPHA7, TAC3, MOG, SOCS7, CLINT1, TREH, ZIC4, SLC22A6, GIPC2, VDAC2, ENOSF1, CCDC88C, C9orf78, PDLIM1, GSK3A, TEX261, CLTCL1, CERK, ARID3B, ZNF710, P4HA2, DSN1, CUTA, MYOZ1,
NCDN, SLC2A5, GATA1, ABCC2, USP46, HDAC5, CAPN9, PPP4R1, SERPINF1, MAN2A2, KCNJ15, LILRB5, NACA4P, C11orf68, CCND3, COX10, PROC, EPHX1, DBP, KCNA5, TRPM3, PYGM, SLC5A12, BORA, DENND2D,
KCNMB3, ECHDC2, ALDH8A1, MAPRE1, EIF2B4, PKP1, CRX, LHFPL6, PTPRD, KIF2C, BAZ1B, ILRUN, DRD4, CORO2B, HK1, DDX42, PPP2R2D, TMEM176A, ASPA, NSD2, CEACAM8, RPP30, PHF24, CFLAR, TMX2,
CTNNBL1, CELP, IL1RAPL1, SERPINA4, EIF4B, AOC1, NUDT21, KLK13, BLM, WFS1, ANO2, KCNJ1, MARK1, COX17, NDUFS7, GRK6, WDR1, MPP1, BHMT, HARS1, CLCN1, UBE2C, HPD, SOWAHC, PIK3CG,
JCHAIN, TXNL4A, KL, ALDH7A1, CTNNA3, CDH3, LARS1, PARD6B, KIAA0232, G6PC1, ZNF24, DPT, BIN1, CA11, PHC2, GCA, ORM1, ZFR2, RTL8C, MTARC1, SCAMP2, SNCA, SOD3, ARID3A, PPM1G,
HAUS3, DYNLL1, GPD1, TEK, R3HDM1, RNF4, RBM14, SH3GL3, TUBB1, TNFRSF17, ST8SIA3, FAM193A, RPL38, GSTM5, UGT2A3, CCNE2, MRPL36, MAST2, WAS, TUBA4A, H1-4, EIF4EBP2
